# BRD-K68065987_MK-2206_HCC515_24_h_1.11_um

Organism: Homo sapiens
Source: Harmonizome dataset LINCS L1000 CMAP Signatures of Differentially Expressed Genes for Small Molecules
Set type: small molecule perturbation
Association: gene-small molecule associations by differential expression of gene following small molecule perturbation
Measurement: gene expression by L1000 assay

Increased expression (42):
1060P11.3, AGR2, AKR1B1, AMIGO2, ANK3, BEX3, CAV1, CCP110, CDKN2C, CFD, CLU, COMP, CRISP3, CSGALNACT1, CTNNAL1, DEFB1, DOK5, DUSP6, ERAP2, ETV5, FOLR1, GOLGA8H, GPC4, ITPR3, KRT7,
LDOC1, MDFIC, MX2, MXRA7, MYO5C, NR3C1, NSG1, PRAME, RORA, SERPINB9, SMARCA1, SPTBN1, TFPI2, TM4SF1, TPD52L1, TSPAN4, TUSC3

Decreased expression (50):
CA12 COL6A2 HOPX IGFBP3 NTRK2 GEM PIP TMEM158 PTPRZ1 CEACAM7 RGCC KRT15 MUC4 EIF5A FCGBP PDLIM3 PTGER4 HNRNPAB SPINK2 NRIP1 EDNRB FABP5 ACP3 TMEM176B DPYSL3
IMPA2 CD74 PLA2G2A IL13RA2 ID1 NPY1R TSPAN13 TSPAN8 JCHAIN CST7 PI3 SORD GCLC SLC16A3 FSD1 CALML3 SPON2 CLEC2B GPER1 CREB1 KDR RGS5 RAD23B GATA2 SPARC
